Organism: Homo sapiens
Source: Enrichr library LINCS L1000 Chem Pert
Set type: genes differentially expressed after treatment with a drug or compound
Resource: https://clue.io/

Up-regulated or higher (65):
ADCY9 ADRA1A ATP5PO ATP8A1 ATXN2L BCKDHB CCND2 CDC14A CHRNA2 CLCNKB CLN8 CMAS COCH COPZ1 CPNE6 CROCCP3 DICER1 DNASE2 DOCK6 DTL DTX2 EHD1 F3 FERMT2 GABRP
GNAQ GZMK HNRNPA3 HUS1 IDH3A IL16 IL22RA1 INF2 ING1 KAZALD1 KAZN KCND3 LAMA2 LINC00472 MAPRE3 NAV2 NOS2 NOTCH2 NR0B1 NR0B2 NR3C1 NRP1 OGT P2RY14 P2RY2
PHC1 PPID PRL PRPH RASGRF1 RBCK1 RNF34 SGF29 TOR1AIP1 TOX4 UCP3 ZNF512B ZNF821 ZNF83 ZSCAN18

Down-regulated or lower (126):
RNH1, CD163, DDB2, SLC75A1, ICAM3, HLA-C, INPP1, ZNF586, HSPH1, PFKL, CNTLN, PPIL2, SPAG7, CAPRIN1, OXA1L, NNT, CACNA1I, GOLGA2, CYP27B1, ATP6V1D, ADCK2, DKK3, HLTF, GFI1B, LPGAT1,
DNAJA3, MELK, DDR2, ATG9A, ADCY10, ALOX12, DSG2, ARPC2, RHOV, PLXNA1, GULP1, PTK2B, MBOAT7, FBXL12, CARMIL1, CENPC, CHI3L1, CA4, ELAC1, PRR7, GTF2E2, HIKESHI, CDC25B, FOXJ2, DR1,
CASP3, HR, CUL4B, C1orf35, DNALI1, ARHGAP25, CALU, DAXX, RPN1, GK, COQ8A, IGHM, RFPL2, SMNDC1, TMCO1, BSPRY, GOSR1, BMP15, EML3, CTF1, FLT3LG, MUC1, SH3BP5, BRCA2, RAC2,
ADAM11, ASB1, HFE, ARID3B, RPL18, SOX11, CLDN11, ARL4D, PLEKHH3, JMJD6, HDAC6, APOE, CBR3, CCKBR, GNAS, CCND3, HDGFL3, KIF14, AUH, STAT5B, SIKE1, ATP8B4, ADH5, GALNS, HNRNPH2,
EED, BAG4, MRPL19, FOXC2, ARID5B, ADAMTS2, SSTR3, MNAT1, DOC2B, TLCD3A, CD6, HROB, CYP4A11, CTRL, CREBL2, DEPDC5, FDFT1, EPO, SLC22A1, OXCT1, TMEM97, DMAC2L, COPZ2, ADAMTS7, FTCD,
CCT8

Set: CPC014 HEPG2 6H-BRD-K38615104-10.0
